KCNQ1 knockdown 96h HCC515
Homo sapiens, Enrichr library L1000 Kinase and GPCR Perturbations

Set type: genes differentially expressed after knockdown, knockout, mutation or overexpression of the named gene
Resource: https://clue.io/

Up-regulated or higher (300):
ABCA12, ABCB11, ABCB4, ABCB7, ABO, ACHE, ACO2, ADAMTSL2, ADGRV1, ADK, ADRA1D, AFDN, ALDOC, ALX4, AMELX, ANKRD36BP2, ANO10, APBA3, APLP1, AQP5, ARFRP1, ATP1B4, ATP2A1, ATP6V0A2, BAG4,
BLOC1S1, BMP15, BZW2, C1orf115, CACNA1B, CACNA1S, CALCR, CASP9, CBR3, CCDC70, CCNC, CCR7, CDC16, CEP72, CHD9, CHMP1B, CKAP4, CNGB1, CNN1, CNOT4, COL3A1, COPG1, COX15, CPLX2, CPNE7,
CSNK1G1, CTSD, CYP1A1, DAPK2, DBP, DCTN2, DDI2, DELEC1, DIP2A, DROSHA, DYSF, EFNA2, EFR3B, EGLN3, ELOVL5, ENO3, ENTPD2, EPB42, EPN1, EPO, ERV3-2, ESD, ETAA1, EXOC6B, EXOG,
EXOSC1, EZH1, F2RL2, FAM224A, FAM86C1P, FASTKD2, FBXW12, FCGR1A, FECH, FGF18, FLJ13224, FOCAD, FOXE1, FUT5, GIPR, GLI2, GLP1R, GMEB2, GNGT1, GOLGB1, GOSR2, GPR88, GPX5, GREM2, GSK3A,
GUCY2F, H2AC18, H4C11, H4C7, HAUS2, HDAC2, HEATR1, HIF1AN, HLA-DPA1, HNF4G, HNRNPL, HRH4, HROB, HSPG2, HTR3B, HTR4, HTR7P1, IFT140, IKZF5, IL12RB1, IL2, ITGB1, ITGB6, KCNC2, KCNH4,
KCNJ13, KCNJ4, KCNQ4, KEL, KIAA0087, KIF1C, KIR3DX1, KIT, KLK14, KRT33A, KRT35, KRTAP9-9, KSR1, LAMB4, LARGE1, LENEP, LOC100130741, LPAL2, LSS, MAK16, MANBA, MAP3K10, MAP4, MBIP, MBNL2,
MCF2L2, MECR, MED4, METTL16, MFSD11, MKI67, MKRN3, MMP25, MRPS30, MS4A2, MTHFR, MTRF1L, MUSK, MYBPC3, MYCN, MYH6, MYOZ2, NDST1, NGDN, NHLH2, NOAZFP, NPY6RP, NUDT7, NUDT9, OBP2A,
ODAM, OPTN, OR3A2, OR7E14P, P2RY1, PACS2, PAGE4, PARP6, PBOV1, PCDH11X, PCDHA2, PCDHA5, PCDHB17P, PCDHGB6, PDCD11, PDE10A, PDK3, PDPR, PFKFB1, PI4KA, PIBF1, POFUT2, POU3F1, POU3F4, PPIEL,
PPIP5K2, PPM1H, PRKN, PRO2012, PRR11, PSG11, PTCH2, PTPN21, PTPRB, QTRT2, RANGAP1, RARS2, RASGRP2, RBM12B-AS1, RBM26, RBP3, REST, RET, RFC1, RINT1, RNASET2, RPS5, RRP12, RUVBL1, SCAI,
SCD, SCIN, SCRN3, SDK2, SEC14L4, SEMA6C, SGCG, SH2D3C, SLC12A4, SLC18A3, SLC1A4, SLC4A1, SLC6A11, SLC6A2, SLC9A7, SLTM, SMG5, SNRK, SOX14, SP2, SP3P, SPP2, SQSTM1, SREBF2, SRRT,
ST8SIA4, STAU1, STEAP1, SYCE1L, SYN2, SYNGR4, TALDO1, TAS2R7, TBC1D13, TBX2, TBX5, TCHH, TCOF1, TEX28, TFAP2C, THTPA, TIE1, TIMM23, TLL1, TLX2, TM9SF3, TMEM120B, TNNI3, TRAPPC11, TRPC5,
TRPM8, TSPAN2, TTC3, TUB, TUBA8, TUBB7P, TULP1, USP53, UTP14C, VHL, VPS50, VPS54, WNT1, WWC1, YBX1, ZBP1, ZFTRAF1, ZFYVE21, ZNF157, ZNF211, ZNF480, ZNF518A, ZNHIT6, ZSCAN12, ZSCAN5A

Down-regulated or lower (300):
A4GNT, ABCC5, ACADVL, ACSL6, ACVR1B, ADAM11, ADCYAP1, ADGB, ADGRB3, ADRB2, AIPL1, ALG12, ALG8, ALX3, AP4E1, APBA2, APOE, ARIH2, ASIP, ASMTL-AS1, ATRNL1, ATXN3L, ATXN8OS, B3GALT4, B3GALT5,
BAHD1, BICD2, BRAP, BRPF1, BTC, C11orf71, C19orf73, C1orf21, C3orf36, CALML3, CAND2, CARF, CASR, CCDC121, CCDC177, CCDC25, CCDC57, CDC50B, CDH10, CDH20, CDKL5, CEBPE, CELP, CER1, CHD5,
CHST4, CILP, CKS2, CLDN14, CLOCK, CMKLR1, CNOT9, CRCP, CRYBA2, CRYGA, CSRNP2, CTRL, CXCR1, CYTH2, DDA1, DENND6B, DENR, DERL1, DESI2, DIAPH3, DIP2C, DLGAP2, DMWD, DRC3, DSTNP2,
DVL1, E2F5, EFHC2, EMC6, FABP2, FAM131A, FAM131B, FAM76A, FBXO46, FER1L4, FKBP6, FOXN1, FOXP3, FRMD4A, FUCA1, FZD9, GALR1, GAP43, GAPVD1, GJA9, GJB5, GML, GPATCH4, GPR107, GPR12,
GPR17, GRIN2A, GRK4, GTF2H2B, GUCA1A, H2AP, H2AZ1, H2BC15, H3C3, H3C6, H4C1, H4C4, HCG4B, HCG9, HTR1B, IFNA4, IFNA5, IGHG1, IL17RC, IRF2, IRGC, ITGA2, ITK, KCNAB3, KCNJ1,
KIF5A, KIR2DS3, KLF12, KLF8, KRT9, KRTAP5-9, LHX3, LHX5, LINC00652, LINC00837, LOC100131298, LOC100507619, LOC441601, LRRTM4, LUZP4, MAGEF1, MAP3K12, MAP6D1, MAPKAPK3, MAPKAPK5-AS1, MATCAP2, MBD2, MC2R, MC5R, MCHR1,
MERTK, MFAP3L, MFN2, MGC2889, MICALL2, MIEF1, MLLT11, MLXIP, MMP15, MNAT1, MRPL35, MRPS10, MS4A5, MSC, MUC2, NAA60, NALF1, NCAPG2, NCKAP1L, NDST3, NEU3, NKX2-2, NOL9, NR2E1, NRSN2,
NSMAF, NSUN6, NSUN7, NUP88, NXPH4, OPRM1, OR10H3, OR10J1, OR2F2, OR2J2, OR2S2, OR3A1, OR6A2, P2RY4, PAK1, PARVB, PAX4, PCDHB1, PCDHGB5, PCYT1A, PDE3B, PDSS1, PDSS2, PEX5L, PF4V1,
PHTF1, PIGP, PKD1, PKDREJ, PLD1, PMS2P1, PMS2P3, PNPO, POLR2J, POP1, PPARA, PPP1R2C, PPP2R5D, PRAMEF12, PRDM11, PRLH, PRPF18, PRR14, PRRG2, PSEN2, PSMA2, PSMC3IP, PTCD1, PTPN13, PTPRA,
PTPRJ, PTTG2, PURA, PURG, PYGM, RAP2B, RARB, RASA2, RBMXL2, RGP1, RHEB, RHOT2, RMND5B, RNF17, ROM1, RS1, RSPH14, S1PR5, SAMHD1, SAYSD1, SCAF11, SCN1B, SCN3B, SETD1A, SHOX,
SIX5, SLC20A2, SLC25A31, SLC30A4, SLC39A1, SLC9A3, SMG7-AS1, SMIM2, SMYD2, SOX21, SPATA1, SPTLC2, ST6GALNAC2, ST6GALNAC5, STT3A, STXBP5L, STYXL1, TAFAZZIN, TAS2R13, TAS2R14, TBCCD1, TES, TFDP3, TINAGL1, TM9SF1,
TMEM248, TP73, TRNAU1AP, TRPM3, TSGA10, TSSK1B, TTBK2, TTF1, TTI2, TTPA, UBE2L3, UBE2O, UBQLN4, UGGT1, USP11, VDAC3, VENTX, YBX2, ZBTB44, ZBTB48, ZFP30, ZMYND10, ZNF384, ZNF408, ZNF609
